Organism: Homo sapiens
Source: Harmonizome dataset LINCS L1000 CMAP Signatures of Differentially Expressed Genes for Small Molecules
Set type: small molecule perturbation
Association: gene-small molecule associations by differential expression of gene following small molecule perturbation
Measurement: gene expression by L1000 assay

Increased expression (51):
- 1060P11.3
- ACTN1 (actinin alpha 1)
- ADAMTS1 (ADAM metallopeptidase with thrombospondin type 1 motif 1)
- ADIRF (adipogenesis regulatory factor)
- AHNAK (AHNAK nucleoprotein)
- AHNAK2 (AHNAK nucleoprotein 2)
- ARL4C (ARF like GTPase 4C)
- CAV2 (caveolin 2)
- CFD (complement factor D)
- CST3 (cystatin C)
- CXCL12 (C-X-C motif chemokine ligand 12)
- CXCL2 (C-X-C motif chemokine ligand 2)
- CXCL3 (C-X-C motif chemokine ligand 3)
- DFFB (DNA fragmentation factor subunit beta)
- DLD (dihydrolipoamide dehydrogenase)
- FABP4 (fatty acid binding protein 4)
- FABP5 (fatty acid binding protein 5)
- G0S2 (G0/G1 switch 2)
- GAS2L1 (growth arrest specific 2 like 1)
- GCH1 (GTP cyclohydrolase 1)
- GHR (growth hormone receptor)
- GPM6B (glycoprotein M6B)
- ID4 (inhibitor of DNA binding 4)
- IFI27 (interferon alpha inducible protein 27)
- KDELR3 (KDEL endoplasmic reticulum protein retention receptor 3)
- KLF5 (KLF transcription factor 5)
- LEPR (leptin receptor)
- METRN (meteorin, glial cell differentiation regulator)
- NTRK2 (neurotrophic receptor tyrosine kinase 2)
- PLA2G2A (phospholipase A2 group IIA)
- PODXL (podocalyxin like)
- PRKAR2B (protein kinase cAMP-dependent type II regulatory subunit beta)
- PRSS2 (serine protease 2)
- PRSS3 (serine protease 3)
- S100A2 (S100 calcium binding protein A2)
- SATB2 (SATB homeobox 2)
- SLC27A2 (solute carrier family 27 member 2)
- SNAPC1 (small nuclear RNA activating complex polypeptide 1)
- SORD (sorbitol dehydrogenase)
- SRPX (sushi repeat containing protein X-linked)
- SYNGR3 (synaptogyrin 3)
- TCN1 (transcobalamin 1)
- TFF3 (trefoil factor 3)
- THBS1 (thrombospondin 1)
- TM4SF1 (transmembrane 4 L six family member 1)
- TMEM47 (transmembrane protein 47)
- TNFAIP2 (TNF alpha induced protein 2)
- TSPAN13 (tetraspanin 13)
- TSPAN8 (tetraspanin 8)
- TSPO (translocator protein)
- UGT2B28 (UDP glucuronosyltransferase family 2 member B28)

Decreased expression (40):
PEG10, ADGRF5, NVL, PEG3, NID1, AFP, ANXA4, CDC42BPA, CPE, PRSS21, DLK1, MBD4, KLHDC3, VGLL1, GABRP, CIAO3, EGR1, SLC2A5, INSR, COL4A5, SDC2, USP13, CADM1, NREP, EDNRA,
A2M, SERPINA1, PLPPR1, CYP4B1, AREG, TIMM9, TUSC3, SFTPC, DFFA, HNMT, SOX11, ROBO1, CAMK2N1, VTCN1, MARCHF6

Gene list: BRD-A14652656_Bucladesine sodium salt_PC3_6.0_h_10.0_um
